MCF7 CAPECITABINE 10UM 24H
Homo sapiens, Enrichr library Sciplex Drug Perturbation Signatures 2025

Set type: genes differentially expressed after treatment with a drug or compound
Resource: https://jaspar.elixir.no/

Up-regulated or higher (500):
AARS1, ABHD2, ACBD5, ACOX1, ADAMTS19, AFTPH, AGPAT3, AHI1, AK8, AKAP1, AKR1A1, ANAPC11, ANKRD17, ANKRD27, ANKRD52, ANXA7, ARFGEF1, ARGLU1, ARHGAP5, ARHGEF28, ARIH1, ARK2N, ARL6IP1, ARMC1, ARMC9,
ARPC3, ARPC5, ARRDC3, ASAP1, ASTN2, ASXL2, ATE1, ATP1A4, ATP2B4, ATP5F1D, ATP5MC2, ATP8A2, ATRX, ATXN2, BABAM2, BAZ2B, BCAS3, BCAS4, BCL2, BICD1, BIRC6, BLVRB, BMPR2, BOD1, BOLA1,
BRI3BP, BTAF1, BZW1, CABIN1, CACNA1D, CALCOCO2, CAMK2G, CAMKMT, CANT1, CAP1, CASP8AP2, CAV1, CBFA2T2, CCDC170, CCDC57, CCDC91, CCNI, CCSER1, CCT5, CCT7, CDC42BPA, CDK12, CEACAM6, CEP192, CEP350,
CFAP97D1, CHD7, CHD8, CHST12, CLOCK, CLPTM1, CMSS1, CNKSR3, COG7, COL12A1, COP1, CPLANE1, CTSH, CTTN, CUL3, CYP1B1, DCAF5, DCDC2, DCP1A, DDAH1, DDB1, DDI2, DDRGK1, DENND1A, DENND4C,
DENND6A, DLG5, DLGAP3, DLGAP4, DNAAF5, DNAJB6, DNAJC13, DNMBP, DOCK8, DTNA, E2F5, EEA1, EEF2, EEIG1, EHMT1, EIF2AK4, EIF3H, EIF4G3, ELP2, EMC8, EMCN, EMP2, ENOX2, ENTREP1, EPS15L1,
ERBB4, ERC1, ERC2, ESPN, ESR1, ESRP1, EXTL3, FAF1, FAF2, FAM107B, FAM3A, FARSA, FBXW11, FBXW7, FCHSD2, FDPS, FERMT2, FEZ2, FGF18, FHIT, FKBP4, FLOT2, FNDC3B, FOCAD, FOXK2,
FTSJ3, GALNT6, GATA3, GATAD2A, GFPT1, GLI3, GNA12, GOLPH3, GPHN, GPR107, GPR137C, GPR143, GREB1, GREB1L, GRHL2, GRTP1, GSPT1, GTF3C2, GUSB, H2BC5, H3C4, HACD2, HECTD2, HIF1A, HINT1,
HMGB1, HMOX2, HOMER2, HRNR, HSCB, HSP90AA1, IGFBP4, IGFBP5, IMMT, IMPDH1, INO80D, INTS14, INTS9, IQANK1, ITPK1, ITPRID2, ITSN2, JADE2, JAK1, JARID2, KALRN, KANK2, KDELR1, KIF16B, KLHL27,
KMT2A, KMT2C, KMT5B, KPNA1, KPNA4, KRIT1, KRT18, KRT19, KRT8, LAMA4, LAMA5, LARP4, LARS1, LATS1, LDLRAD3, LGALS3, LMTK2, LOXL2, LRBA, LRCH1, LRP1B, LRRC28, LTB4R, LUC7L, LYPD6,
M6PR, MACROD2, MAGI3, MAGT1, MARCHF2, MARK2, MAST4, MED13, MGAT5, MLEC, MNAT1, MPHOSPH10, MPRIP, MREG, MRPS21, MRPS27, MSI2, MTMR4, MTUS1, MYCBP2, MYH10, MYH14, MYO6, MYO9A, N4BP3,
NAA16, NAALADL2, NAMPT, NAV1, NBEAL1, NCAM2, NCAPG2, NCOA1, NDUFB2, NEDD4L, NFAT5, NFATC2, NFATC3, NHSL1, NINL, NIPBL, NKIRAS1, NOL10, NOP58, NPAS2, NPAS3, NPC1, NRCAM, NRDE2, NRG3,
NRIP1, NSMCE2, NUP153, NUP210L, NUP214, NXNL2, OSBPL8, OST4, OTUD4, PACS1, PARD3, PARD6B, PARPBP, PBX1, PCBP3, PCNX1, PCYOX1, PDCD6IP, PDE8A, PDIA4, PDIA6, PDLIM5, PDSS2, PDZRN3, PGR,
PHACTR2, PHLDA2, PHTF1, PI4KA, PIAS1, PIGN, PIK3C2A, PIP4K2B, PKIB, PKP4, PLCB1, PLCXD3, PLS1, PLXDC2, PPA1, PPIB, PPM1E, PPP1CA, PPP1R12C, PPP1R13L, PRDX1, PRDX4, PRICKLE2, PRKCA, PRPF38B,
PRRC2C, PSMA4, PSMA5, PSMB4, PSMD12, PSME4, PSMF1, PTK2, PTOV1, PTP4A2, PTPN13, PTPRG, PTPRS, PTTG1IP, QRICH1, RAB18, RAB30, RABEP1, RAD9A, RAP1GDS1, RARA, RBM17, RBM19, RBM47, RBM6,
RC3H1, RCC1, REPIN1, RERE, REV3L, RGS6, RHBDF1, RHOBTB3, RNASE12, RNF103-CHMP3, RNF40, RPL18, RPL23, RPL38, RPLP0, RPN2, RPP38, RPS15, RPS21, RPSA, RSL1D1, S100A11, SACK1B, SAMD12, SCAF11,
SCAPER, SCD, SEC31A, SEM1, SEMA3C, SENP5, SEPTIN6, SEPTIN7, SEPTIN9, SERF2, SESTD1, SETD2, SETD5, SFI1, SFXN1, SFXN2, SFXN5, SGCG, SH3BP5, SIPA1L2, SLC24A3, SLC25A2, SLC25A25, SLC26A2, SLC27A4,
SLC29A2, SLC35H1, SLC38A2, SLC39A11, SLC39A6, SMARCA4, SMC4, SMG5, SMG6, SMURF2, SND1, SNX29, SNX6, SOS1, SPC25, SPG7, SPIDR, SPINT2, SPPL2A, SPTSSB, SRFBP1, SRPK2, SRSF10, SSX2IP, ST14,
STARD10, STC2, SUFU, SUGP1, SULF2, SUMF1, SUSD6, SVIL, SYMPK, TANC2, TAOK3, TBC1D2B, TBC1D5, TBCE, TCF12, TENM3, TEX14, TIMM9, TM9SF1, TMEM131, TMEM150C, TMEM164, TMEM165, TMEM192, TMEM205,
TMEM41B, TMEM64, TMEM65, TNFRSF12A, TNKS2, TPD52L1, TRAPPC9, TRIM33, TRIP12, TTC1, TUBA1B, UBE2H, UBR5, UBXN2A, UGCG, UGGT2, UPF3B, URGCP, USP22, USP32, USP34, VANGL1, VEGFB, VGLL4, VPS9D1,
VTI1A, WASHC4, WDFY3, WDR43, WDR45B, WDR70, WWC3, WWP1, XBP1, XIAP, XPO1, YIPF4, YPEL2, YTHDC1, ZBED5, ZDHHC14, ZDHHC20, ZFP64, ZFYVE16, ZMYND11, ZNF251, ZNF43, ZNF804B, ZNF891, ZNRF1

Down-regulated or lower (500):
ABCA3, ABCA5, ABHD3, ACACA, ACBD6, ACLY, ACTG1, ACTN1, ACTN4, ACTR3, ACYP2, ADGRV1, ADNP, AGAP1, AGR2, AHNAK, AKAP13, AKAP8, ALCAM, ALKBH1, ANK3, ANKRD50, AP1G1, APBB2, APLP2,
APOD, APP, APPBP2, AREG, ARHGAP11B, ARHGAP35, ARID1B, ARID4A, ARPC2, ASCC3, ASF1B, ATAD2, ATG5, ATP2A2, ATP2B1, ATP2C2, ATP9A, ATXN1, ATXN7, ATXN7L1, AVL9, B4GALT1, BCL2L1, BCL7A, BCL9L,
BMP7, BRIP1, BSG, CACUL1, CADPS2, CALR, CAPZB, CARM1, CBX5, CCDC12, CCDC125, CCDC14, CCDC186, CCND1, CCNK, CD151, CD58, CD81, CDC42, CDC42SE2, CDK13, CDK6, CDKAL1, CELSR2, CENPB,
CENPP, CEP95, CERS6, CHD6, CHURC1, CLTC, CLU, CNNM2, COBLL1, COL4A5, COPB2, CORO1B, COX5B, CPA6, CREB3L2, CRK, CSDE1, CSNK1A1, CTDSPL2, CTNNA1, CTNNB1, CTPS2, CTSD, CUX1, CYRIB,
DAD1, DCAF7, DDOST, DDX6, DHX36, DHX57, DICER1, DLC1, DMXL1, DNAJC1, DNAJC22, DNAJC5, DNM2, DOCK7, DPP8, DSCAM, DSPP, DYNC1H1, EAPP, ECHDC1, EEF1A2, EFR3A, EIF2AK1, EIF2AK2, EIF3B,
EIF3D, EIF4B, EIF4E, EIF4G1, EIPR1, ELF2, EML4, EPHA4, EPN2, ERBB3, ERICH1, ESD, EVI5, EXD3, EXOC6, FANCC, FARS2, FBXO11, FBXW4, FZR1, GABPB2, GALC, GALNT10, GANAB, GAPDH,
GATAD2B, GDNF, GMPS, GNAQ, GNB1, GNPDA1, GOLGA2, GPATCH2, GPD2, GRB2, GSE1, HDAC8, HEATR6, HELLS, HERC4, HNRNPU, HNRNPUL1, HS3ST3A1, HS6ST3, HSF1, HSPB1, HSPD1, HUWE1, IFI27, IFI6,
IGF1R, IGF2R, INF2, IQCE, IQGAP1, ISG15, ITGB4, ITM2B, ITPKC, IVD, JMJD1C, KAT6B, KAZN, KCNK1, KDM5B, KDM7A, KIAA0319L, KIAA1671, KIF14, KIF20B, KLF7, KLHL22, KRT80, KYNU, LANCL2,
LAPTM4A, LARGE1, LARP1, LARP4B, LATS2, LDLR, LDLRAD4, LEO1, LGALS3BP, LIMK2, LIMS1, LIN52, LMAN2, LMBR1, LMX1B, LOC112694756, LPP, LRIF1, LRIG1, LRRC58, LSM14A, MAGED2, MAML3, MAP3K13, MAP3K2,
MAP3K20, MAP3K3, MAP7, MAPKAP1, MARCHF7, MARK3, MB21D2, MBTPS1, MCC, MCCC1, MCM3AP, MCM7, MDM2, MED15, MIS18BP1, MKI67, MKLN1, MLPH, MORF4L2, MPZL1, MROH1, MRPL13, MSH3, MTCH2, MTDH,
MTR, MTSS1, MUC16, MYBL2, MYL12A, MYO10, MYO16, MYO1E, MYO5A, MZT2B, N4BP1, N4BP2, NACA, NALF1, NBAS, NBEA, NCKAP1, NCOA2, NCOA3, NDUFB10, NEBL, NECTIN2, NEDD9, NEMF, NHLRC3,
NIPAL2, NIPSNAP1, NPDC1, NR3C1, NT5C2, NUCKS1, NUDC, NUFIP2, NUMA1, NVL, OFD1, OGA, OGDH, ORC5, PA2G4, PAPSS2, PAWR, PCNX4, PDXDC1, PFKP, PFN1, PHACTR4, PHF14, PHGDH, PHIP,
PKM, PLEC, PMPCA, PNKD, POTEF, PPDPF, PPIP5K2, PPM1D, PPP1R12A, PPP2R2A, PPP2R5C, PPP2R5E, PPP6R3, PRELID1, PREX1, PRKDC, PRMT7, PRPSAP1, PRRC2B, PSD3, PSEN1, PTBP3, PTGES3, PTMA, PUM2,
RAB10, RAB31, RAB7A, RABEP2, RABL6, RACK1, RAD18, RAD51B, RALY, REPS1, RERG, REST, RFX7, RLF, RNF19A, RNFT1, ROCK1, RPL12, RPL13A, RPL15, RPL26, RPL29, RPL35, RPL37, RPL37A,
RPL7A, RPL7L1, RPL8, RPLP1, RPLP2, RPRD1A, RPRD2, RPS12, RPS17, RPS18, RPS23, RPS29, RPS3, RPS4X, RPS6, RPS6KB1, RPS8, RPS9, RREB1, RSBN1, RSF1, RTN2, RUFY1, S100A10, SACK1H,
SBF2, SDK1, SEC16A, SEMA3B, SEMA4B, SERINC5, SERPINA2, SERPINA3, SGPP1, SHTN1, SIL1, SLC1A5, SLC38A1, SLC4A10, SLC9A1, SLC9A7, SLF2, SLMAP, SMAD3, SMARCC1, SMIM14, SMURF1, SMYD3, SNW1, SPG21,
SPICE1, SPRED2, SPTLC2, SREBF1, SRGAP2, SRRM2, STAT1, STAU1, STK24, STK4, STK40, STT3B, STX8, SUCO, SUPT16H, SYCP2, SYNE2, SYTL2, TAF15, TANK, TAPBP, TASOR, TATDN1, TCF7L2, TEAD1,
TFF1, TFRC, TGFB2, THOC2, THRAP3, TIAM1, TMCC1, TMSB4X, TNRC18, TNRC6B, TOMM20, TOMM70, TOP1, TOP6BL, TP53, TPD52L2, TPI1, TPM3, TPM4, TPR, TPT1, TPX2, TRAF3, TRAM2, TRIM25,
TRIR, TRPM7, TRPS1, TSC22D1, TSEN2, TTC39C, TUBGCP2, TXNDC12, UBE2D2, UBE2J2, UBE2Z, UBR4, UBTF, UPF2, URB1, USP20, USP7, UVRAG, VKORC1L1, VPS13A, VPS72, WASF2, WASHC5, WASL, WBP11,
WDR33, WEE1, WWOX, WWTR1, XRCC6, XRN2, YBX3, YWHAG, YWHAZ, ZBTB35, ZBTB7A, ZC3H14, ZDHHC12, ZFYVE28, ZMYM5, ZMYND8, ZNF217, ZNF277, ZNF33A, ZNF512B, ZNF609, ZNF644, ZNF652, ZNRF3, ZSWIM6
